GSE149468 Fasting-18Hrs Mm PerigonadalWAT
Homo sapiens, Enrichr library Diabetes Perturbations GEO 2022

Study: GSE149468
Set type: genes differentially expressed in disease samples or models against controls
Resource: https://appyters.maayanlab.cloud/#/Gene_Expression_T2D_Signatures

Up-regulated or higher (198):
AADAC, ACSBG1, ADCY8, AGBL2, AGR3, AK7, AMN, ANGPTL8, ANO5, ANO9, ANXA13, ARHGDIG, ARMC3, B4GALNT3, BBOX1, BCL6, BEX1, CACNA1H, CALML3, CATIP, CCDC121, CCDC146, CCDC158, CCDC40, CCDC81,
CCDC85C, CCL28, CDH16, CDHR3, CDHR4, CDHR5, CELSR1, CFAP161, CFAP206, CFAP263, CFAP44, CFAP52, CFAP57, CFAP61, CFAP69, CFAP70, CFAP73, CFAP77, CHAD, CIDEB, CIMAP1B, CIMAP3, CIMIP2B, CLDN2, CLDN9,
CLIC6, CLRN3, CORIN, CRABP1, CROCC2, CTXN3, DAO, DAW1, DDI2, DNAH10, DNAH11, DNAH12, DNAH5, DNAH6, DNAH9, DNALI1, DRC12, DRC2, DRC5, DRC7, DRC9, DYNLRB2, EFCAB10, EFCAB6, EFCAB8,
ENO4, ENTPD8, ERBB4, ERICH3, FAM167A, FAM216B, FERMT1, FGFR4, FHAD1, FMN2, FNDC7, FOS, FOSB, FOXJ1, FSIP1, GAS2L2, GHRHR, GIPC2, GPR63, GREB1, GRIA1, HNF1A, HNF4A, HPCA, HYDIN,
IGFBP1, IGFN1, IHH, IQUB, IRX2, IYD, JHY, KCNJ16, KIF12, KL, KLF12, KLHL14, KRT20, LHB, LRGUK, LRRC71, LRRIQ1, MAK, MAP3K19, MAPK15, MCOLN3, MDH1B, MFRP, MISP, MLC1,
MMD2, MMP7, MORN5, MT3, MYB, MYO15B, MYO5C, MYOT, NHERF4, NHLRC4, NLRP6, NME9, NOTUM, NRIP3, PCDHA11, PCDHGA11, PDZK1, PEG10, PIPOX, PITX2, PKHD1, PKLR, PLET1, PLS1, PNPLA3,
PPP1R1B, PRR18, PRR29, PRSS56, RBP2, RGS22, RP1, RPS12, RSPH14, RSPH4A, SALL1, SIX6, SLC17A6, SLC30A3, SLC34A1, SLC5A9, SLC6A19, SLC7A9, SLC9A3, SNTN, SPAG16, SPATA17, SPSB4, STK33, STPG1,
SULT1C2, SYT10, TEKT1, TEKT3, TEKT4, TMEM132B, TMEM174, TMEM212, TMEM232, TMPRSS2, TSNAXIP1, TTC16, TTC21A, TTC29, TTC34, TTLL6, UBXN10, UMOD, UNC5CL, USH1C, VASH1, VIL1, ZMYND10

Down-regulated or lower (147):
- ADAM28 (ADAM metallopeptidase domain 28)
- CRYBA4 (crystallin beta A4)
- CYP1A2 (cytochrome P450 family 1 subfamily A member 2)
- SPAG11B (sperm associated antigen 11B)
- CAMKV (CaM kinase like vesicle associated)
- CITED1 (Cbp/p300 interacting transactivator with ED-rich tail 1)
- ELOVL2 (ELOVL fatty acid elongase 2)
- RPL3L (ribosomal protein L3 like)
- OMP (olfactory marker protein)
- AMBP (alpha-1-microglobulin/bikunin precursor)
- LCN6 (lipocalin 6)
- CST8 (cystatin 8)
- ELOVL4 (ELOVL fatty acid elongase 4)
- HGD (homogentisate 1,2-dioxygenase)
- SERPINF2 (serpin family F member 2)
- GKN1 (gastrokine 1)
- FGB (fibrinogen beta chain)
- RNASE9 (ribonuclease A family member 9 (inactive))
- FABP1 (fatty acid binding protein 1)
- APOB (apolipoprotein B)
- GSTA1 (glutathione S-transferase alpha 1)
- ALDH3A1 (aldehyde dehydrogenase 3 family member A1)
- CPB2 (carboxypeptidase B2)
- BSPH1 (binder of sperm protein homolog 1)
- ATP4A (ATPase H+/K+ transporting subunit alpha)
- TTR (transthyretin)
- LCN9 (lipocalin 9)
- LY6G5C (lymphocyte antigen 6 family member G5C)
- FETUB (fetuin B)
- WFDC11 (WAP four-disulfide core domain 11)
- PLG (plasminogen)
- HAO1 (hydroxyacid oxidase 1)
- MAT1A (methionine adenosyltransferase 1A)
- ADAM7 (ADAM metallopeptidase domain 7)
- APOA2 (apolipoprotein A2)
- FGG (fibrinogen gamma chain)
- GNMT (glycine N-methyltransferase)
- CFHR2 (complement factor H related 2)
- UGT1A1 (UDP glucuronosyltransferase family 1 member A1)
- PZP (PZP alpha-2-macroglobulin like)
- OVCH2 (ovochymase 2)
- OTC (ornithine transcarbamylase)
- APOH (apolipoprotein H)
- HPX (hemopexin)
- GPX5 (glutathione peroxidase 5)
- CRISP1 (cysteine rich secretory protein 1)
- KLKB1 (kallikrein B1)
- MYO3B (myosin IIIB)
- ASCL4 (achaete-scute family bHLH transcription factor 4)
- RAB26 (RAB26, member RAS oncogene family)
- GKN2 (gastrokine 2)
- GLDC (glycine decarboxylase)
- MBL2 (mannose binding lectin 2)
- LYPD8 (LY6/PLAUR domain containing 8)
- PTPN5 (protein tyrosine phosphatase non-receptor type 5)
- RHCG (Rh family C glycoprotein)
- LSM7 (LSM7 homolog, U6 small nuclear RNA and mRNA degradation associated)
- CPS1 (carbamoyl-phosphate synthase 1)
- AZGP1 (alpha-2-glycoprotein 1, zinc-binding)
- F12 (coagulation factor XII)
- HAMP (hepcidin antimicrobial peptide)
- MUC15 (mucin 15, cell surface associated)
- LRCOL1 (leucine rich colipase like 1)
- DSC2 (desmocollin 2)
- OBP2A (odorant binding protein 2A)
- ASGR1 (asialoglycoprotein receptor 1)
- IDO2 (indoleamine 2,3-dioxygenase 2)
- AGR2 (anterior gradient 2, protein disulphide isomerase family member)
- CLPSL2 (colipase like 2)
- AHSG (alpha 2-HS glycoprotein)
- UGT2A1 (UDP glucuronosyltransferase family 2 member A1 complex locus)
- IGFLR1 (IGF like family receptor 1)
- KNG1 (kininogen 1)
- SPAG11A (sperm associated antigen 11A)
- CES5A (carboxylesterase 5A)
- PATE2 (prostate and testis expressed 2)
- WFDC13 (WAP four-disulfide core domain 13)
- PSCA (prostate stem cell antigen)
- LCN10 (lipocalin 10)
- ACSM1 (acyl-CoA synthetase medium chain family member 1)
- PLA2G1B (phospholipase A2 group IB)
- LINGO1 (leucine rich repeat and Ig domain containing 1)
- ATP2B3 (ATPase plasma membrane Ca2+ transporting 3)
- SERPINA6 (serpin family A member 6)
- EPPIN (epididymal peptidase inhibitor)
- ARG1 (arginase 1)
- RASGRF1 (Ras protein specific guanine nucleotide releasing factor 1)
- NXPH4 (neurexophilin 4)
- BCL2L15 (BCL2 like 15)
- APOA5 (apolipoprotein A5)
- CST11 (cystatin 11)
- HRG (histidine rich glycoprotein)
- F9 (coagulation factor IX)
- CPN2 (carboxypeptidase N subunit 2)
- CLPS (colipase)
- ANO3 (anoctamin 3)
- BPIFB4 (BPI fold containing family B member 4)
- DPYS (dihydropyrimidinase)
- KRT23 (keratin 23)
- HS3ST3B1 (heparan sulfate-glucosamine 3-sulfotransferase 3B1)
- LY6G5B (lymphocyte antigen 6 family member G5B)
- EXOSC6 (exosome component 6)
- FGA (fibrinogen alpha chain)
- C8B (complement C8 beta chain)
- RPRM (reprimo, TP53 dependent G2 arrest mediator homolog)
- SPINT4 (serine peptidase inhibitor, Kunitz type 4)
- RASEF (RAS and EF-hand domain containing)
- GC (GC vitamin D binding protein)
- CLDN14 (claudin 14)
- LIPC (lipase C, hepatic type)
- LCN8 (lipocalin 8)
- BPIFB3 (BPI fold containing family B member 3)
- NPY (neuropeptide Y)
- SPINT3 (serine peptidase inhibitor, Kunitz type 3)
- BHMT2 (betaine--homocysteine S-methyltransferase 2)
- MACC1 (MET transcriptional regulator MACC1)
- SHANK1 (SH3 and multiple ankyrin repeat domains 1)
- OBP2B (odorant binding protein 2B)
- ST8SIA5 (ST8 alpha-N-acetyl-neuraminide alpha-2,8-sialyltransferase 5)
- HSD17B13 (hydroxysteroid 17-beta dehydrogenase 13)
- NTSR1 (neurotensin receptor 1)
- AGXT (alanine--glyoxylate aminotransferase)
- SPOCK1 (SPARC (osteonectin), cwcv and kazal like domains proteoglycan 1)
- BPIFA1 (BPI fold containing family A member 1)
- SDS (serine dehydratase)
- ALB (albumin)
- F2 (coagulation factor II, thrombin)
- SPINK5 (serine peptidase inhibitor Kazal type 5)
- GPR82 (G protein-coupled receptor 82)
- CNKSR2 (connector enhancer of kinase suppressor of Ras 2)
- DAPL1 (death associated protein like 1)
- SPINK8 (serine peptidase inhibitor Kazal type 8 (putative))
- CFHR1 (complement factor H related 1)
- FOXA3 (forkhead box A3)
- GPX6 (glutathione peroxidase 6)
- SPATA3 (spermatogenesis associated 3)
- RNASE10 (ribonuclease A family member 10 (inactive))
- SPINK2 (serine peptidase inhibitor Kazal type 2)
- AMDHD1 (amidohydrolase domain containing 1)
- TFAP2B (transcription factor AP-2 beta)
- DDN (dendrin)
- PGC (progastricsin)
- RNASE13 (ribonuclease A family member 13 (inactive))
- RNASE12 (ribonuclease A family member 12 (inactive))
- APOA1 (apolipoprotein A1)
- HGFAC (HGF activator)
- WFDC9 (WAP four-disulfide core domain 9)
